SS18L1
Homo sapiens, CM4AI KOLF21J CRISPRi Gene Perturbation Atlas, Harmonizome

Up-regulated genes (247):
ABCB5, ABHD6, ACKR4, ACP3, ACTA2, ADCY4, AHNAK2, AJAP1, AKR1C1, ALOX12, ALOX12B, ANG, ANGPTL4, ANKDD1B, AOC1, APOM, AQP5, ARHGEF38, ASB14, ASMTL, ATP12A, B3GNT8, BATF, BMP5, BMX,
BTBD16, C1orf116, C2CD2L, C2orf66, C3, C6orf118, CA1, CABP4, CACNA2D4, CALM2, CAMK2N2, CAPN14, CAPZB, CCDC183, CCDC184, CCNA1, CD200R1, CD52, CD96, CDH6, CENPV, CFAP100, CFAP90, CHD5, CIMAP3,
CLDN1, COL23A1, COMMD3, CRB2, CRYGS, CYP3A4, DDX60L, DGAT2, DNAAF6, DNAI1, DNAI3, DOCK9, DPPA5, DUSP8, DXO, DYDC1, EDDM13, EFHC2, EFNB2, EHBP1L1, EMP3, EXOSC6, EXTL2, FBXO16, FBXO6,
FLRT2, FOS, FTCD, GAB3, GABRA1, GAPVD1, GJB5, GLIPR1L2, GMNC, GNAT2, GNGT2, GPR22, GREB1L, GSTP1, H2BC13, H4C4, HAMP, HAP1, HAPLN1, HBQ1, HEATR9, HMGCLL1, HPCA, HSBP1, HSBP1L1,
HSD11B2, IER5L, IL11RA, INSC, IRF6, JUNB, JUP, KCNE2, KLF9, KLK4, LAG3, LAP3, LARS1, LCN15, LIMCH1, LIN7B, LOC124902694, LYG1, LYST, MAMDC4, MANSC1, MAPK8IP2, MARVELD3, MFAP3L, MLLT10,
MORN3, MPHOSPH10, MS4A4E, MTFR2, MTRF1L, MUC4, MXD1, MYCT1, MYH15, MYL3, MYL6, NACAD, NBPF15, NGF, NLRP14, NMBR, NUTM2D, OR6A2, OTOP2, OXER1, OXGR1, PAPPA2, PBX1, PCDHGA10, PGLYRP1,
PGM5, PITPNM3, PLAC1, PLEKHB1, PLIN4, PLPP4, PLSCR2, POLR2G, PPIH, PPP1R1B, PPP1R3C, PRAP1, PRDX2, PRH2, PRODH, PROM2, PRSS53, PSMG1, PTGER2, PTGER4, PTPRQ, QRFPR, RAB24, RAB3GAP2, RAB40A,
RAB7A, RABEPK, RAC2, RENBP, RIPK4, RPS3A, RSPH1, RSPO2, RTL5, SAXO2, SBK2, SDHAF3, SERPINC1, SF3B6, SLC22A6, SLC25A11, SLC44A4, SMIM32, SMOC1, SMPD3, SMPDL3A, SNAI1, SNRNP25, SNX17, SOWAHD,
SOX10, SPEF1, SRM, SYNPO2L, TBC1D9, TEDC1, TERB1, TEX52, TIPE3, TLE6, TM9SF3, TMEM131L, TMEM135, TMEM17, TMEM233, TMEM253, TPPP2, TRAP1, TRIB3, TRIM39, TRIM74, TRPC3, TRPV3, TSGA10IP, TTC21A,
TTC24, UGT1A8, UNC5CL, UPB1, VSTM2B, VSTM2L, XKR3, ZNF121, ZNF165, ZNF230, ZNF3, ZNF365, ZNF408, ZNF446, ZNF484, ZNF575, ZNF597, ZNF619, ZNF888, ZP3, ZSCAN16, ZSWIM3
